Set: Cyproterone Acetate-2500 mg/kg in CMC-Rat-Liver-5d
Species: Rattus norvegicus
Database: Enrichr library DrugMatrix
Set type: genes differentially expressed in rat or human cells and tissues after a compound
Resource: https://ntp.niehs.nih.gov/drugmatrix/

Up-regulated or higher (266):
Abat, Abcb11, Abcb6, Acad8, Acads, Acly, Acox2, Acp3, Acsl3, Acsl4, Adh1c, Auh, Ahcy, Ak3, Akr1a1, Akr1d1, Akr7a3, Alcam, Ammecr1l, Angel2, Aox1, Apcs, Apoa1, Apoa2, Arf5,
Arg1, As3mt, Asgr1, Tat, Atp6ap2, Azgp1, Baat, Bkgd, Blzf1, Bsg, C2, C3, Calm2, Calm3, Ccdc47, Cd14, Cd302, Cd99l2, Cept1, Cert1, CES5, Cisd1, Clk4, Cmbl, Cmpk1,
Cp, Cpb2, Cpeb4, Creg1, Ctsc, Cyb5a, Cyp2a2, Cyp2c22, Cyp2c6, Cyp3a18, Cyp3a23-3a1, Cyp51, Ddc, Degs1, Dhrs1, Dhtkd1, Dlat, Dmgdh, Dnaaf9, Uox, Dohh, Dpyd, Ebpl, Ece1, Egf,
Eif2s1, Eif3h, Eif4a1, Ephx1, Ephx2, Esd, Ethe1, Fasn, Fbp1, Fbxo7, Fh, Ftcd, Furin, G0s2, G6pd, Gamt, Gcgr, Gchfr, Gda, Glyatl2, Gna15, Gsr, Gsta2, Gstm1, Gsta3, Gstt3,
Hadh, Hebp1, HIST1H4B, Hmga2, Hnrnpk, Hoga1, Hp, Hpn, Hprt1, Irak1, Isyna1, Itih4, Kdelr2, Khk, Klc4, Klkb1, Lamp1, Lamtor1, Lamtor2, Ldhd, Lhpp, LOC120101643, LOC685548, Lrp11, Lrpprc,
Luc7l2, Mal2, Manba, Maob, Marchf6, Mat1a, Mbl1, Mcee, Mdh2, Me1, Mgat4b, Mif, Mrpl17, Mrps12, Mtarc2, Mtss1, Myadm, Nae1, Ndel1, Ndfip1, Ndufv2, Nek7, Nherf1, Nipsnap1, Nit1,
Nit2, Nme1, Nomo1, Nqo1, Nrbp2, Oas1k, Orm1, Osbpl9, P2ry2, P4hb, Pabir1, Pbld1, Pdk1, Pdlim1, Pgam1, Pgrmc1, Plbd2, Plg, Plin3, Pnpt1, Ppm1a, Ppm1b, Ppp1cb, Ppp4r3a, Prdx1,
Prkci, Prkd3, Proc, Prodh2, Psma1, Psma2, Psma5, Psmb3, Psmb7, Psmc2, Psmd11, Psmd12, Psmd5, Psme4, Pts, Pxmp2, Rab11a, Rbbp7, Reep6, Rfc1, RGD1309362, RGD1564906, Rida, Rnf139, Rnls,
Rpl39, Rps10, Rxrg, Sar1b, Sc5d, Sccpdh, Scp2, Sdhb, Sec11a, Selenbp1, Selenof, Serp1, Serpina10, Serpina3m, Sft2d2, Slc10a1, Slc22a18, Slc37a4, Slc39a4, Slco1a1, Smim14, Sod2, Spcs3, Srsf5, Stard10,
Stt3b, Sub1, Sult2a1, Tcea3, Tfrc, Tgm2, Tgoln2, Tm9sf2, Tmem134, Tmem150a, Tmem176a, Tmem205, Tmem223, Tmem97, Tpsb2, Tpt1, Trappc13, Trappc6a, Trpm7, Tsku, Tspan31, Tst, Ttc13, Ttn, Ubl3,
Ugdh, UGT1A6, Ugt2b15, Upb1, Uqcrc2, Usp18, Usp5, Vegfa, Vkorc1, Wapl, Wdr83os, Xylb, Ywhag, Zfp36l1, Zfyve21

Down-regulated or lower (334):
Txn1, Pxmp4, Glul, Clp1, Rps6, Tmem256, Mrpl41, Ces1e, Retsat, Snrnp25, Ldhal1, Rps3a, Rpl29, Map2k5, Hsd17b6, Ang, Atp5mc3, Hmgn1, Reln, C1qb, Selenop, Tsc22d1, Pck1, Tln2, Atp2b1,
Rpl23, Tagln2, LOC679725, Notch2, Hspa5, Etfb, Ndufa3, Ndufs7, Ndufb7, C1qa, HSD3B, Banf1, Isca2, Faap24, Pigr, Macrod1, Aldh3a2, Fetub, Emc3, Zfp354a, Tmem183a, Fmo1, Gnmt, Abi1, Sf3b2,
Fth1, Mrpl42, Urod, Pdia3, RGD1561181, Serpina3c, C4bpb, Tmem14c, Cyp1a2, Cyp2e1, Nrep, Atp5f1d, Uqcrh, Dapk1, Rps19, Insig2, Prodh1, LOC498277, Cxcl12, Spp2, Fcgrt, Ca3, Hspe1, Tmbim6, Btg2,
Msmo1, Lcat, Mrfap1, Depp1, Gc, Gk, Psmd3, Ehhadh, Sparc, Nlgn2, Acsl1, SULT1C1, Cdo1, Fads2, Acaa2, Atp5f1a, Popdc2, Cul3, Clu, Acadvl, Acadl, Rnaset2, Emc10, Mgat3, Tyrobp,
Flna, Atp5mc2, Ghdc, Mlycd, Pttg1ip, Ccl6, Tacr1, Anpep, Egfr, Srd5a1, Stmn1, Gckr, Ndufb10, Rpl12, Fmo5, Ctsf, Wfdc2, Gck, Crym, Rcl1, Pon1, Npc2, Gbe1, Herpud1, Cox5a,
Jchain, Mgst1, Pgap6, Aif1, Ctsl, C17h6orf62-ps1, Shmt2, Eef2, Dnajc15, Rrbp1, Snw1, Hao2, Pitpnb, Lipc, Napa, Rdh7, Comt, C9, Dpys, Tuba1b, Hrg, Lman1, Akr1c14, Rpl32, Mpst,
Pnpla2, Msrb1, Dcxr, Hal, Hspa8, Igfbp3, Cyp2c11, Rpl6, Ugp2, Pacc1, Camk1, Mmp2, Mfsd2a, Psmb10, Tnfrsf9, LOC366772, Use1, Glod5, RGD1565889, Itih3, Gabarap, Osgin1, Fcna, Mrps5, Fkbp11,
Rab5if, Ube2b, Diaph1, Mterf4, Kynu, Ldha, Ubl4a, H1f0, Enc1, Apoc1, Atf3, Serpini2, Dnpep, Smagp, Cavin3, Dio1, Lamp2, Kctd6, Gjb1, Phlda3, Tln1, Prph, Cd74, Crot, Sult1e1,
Ddx6, Mpc1, Trir, Bcas2, Med1, Unc50, Eef1b2, Zfand6, Cela1, Nubp1, Abhd8, Pdia5, Plpp3, Clpx, Acta2, Dstn, Creld2, Mrps23, Abhd2, Ibsp, Stmp1, Klf6, Gars1, RGD1563521, Adtrp,
Rpl10a, Btf3, Fabp1, Ces1c, Tob2, Serpind1, Cyp4f6, Pc, Cyp7a1, Papss2, Selenow, Babam2, Dynlt3, Apoa5, Gclc, Psmd4, Amacr, Mrpl28, Ifrd1, Avpr1a, Tprg1l, Gadd45a, RT1-Da, Perp, Sdf4,
Acat1, Ltbp4, Rarres2, Cxxc5, Phb2, Acadm, Tpst2, Adipor2, Sult1a1, Adora3, Acp5, Cfap20, Rpl10, Enpp1, S100a16, Pah, Hnrnpm, Nupr1, Cyp2f4, Cops9, Atp5mc1, Capn15, Nsdhl, Cdh17, Cpn1,
Ndufb5, Mrpl27, Rbis, Mrps35, Apoe, Hsd17b10, Pkdcc, Lage3, Tcp1, Stac3, Pgk1, Cd63, Psma6, Tubb5, C1qc, Tubb4b, Akap17a, Psmc1, Csrp1, Txnip, Manf, Rpsa, Nptxr, Cd1d1, Slc34a2,
Irf2bpl, Dynll2, Pgap2, Ccdc80, Alb, Ndufa5, G6pc1, Slc22a7, Sert1, Acy1, Plekhb1, Timm8a1, Canx, Pkig, Rnase4, Bms1, Pemt, Klf9, Cops4, Ran, Cpt1a, Plac8, Hacl1, Rps11, Micos10,
Clec4f, Bzw1, Asic3, Rps15, Urah, Hacd2, Fabp7, Slco2b1, Vtn
